Organism: Homo sapiens
Source: Enrichr library HDSigDB Human 2021
Set type: gene signatures collected for Huntington's disease research
Resource: https://www.hdinhd.org/

Genes (598):
ABR ABTB2 ACACA ACHE ACLY ACTN1 ADAMTS10 ADAMTS17 ADAP1 ADCY2 AGAP1 AJAP1 AKT3 AMER2 AMMECR1 AMN1 AMPH ANKFY1 ANKRD24 ANKRD44 ANKRD6 APEX2 ARHGAP20 ARHGEF10L ARNT
ARPP19 ARPP21 ARX ASIC1 ASIC2 ASTE1 ASTN2 ATF7IP ATG10 ATP13A3 ATP1A1 ATP1B3 ATP2C1 ATP5PO ATP6V0B ATP8A2 ATXN1 B3GNT2 BACE1 BASP1 BBS7 BCAR3 BDH1 BDP1 BLZF1
BRINP1 BRINP2 BRWD1 BSN CA11 CABP1 CACNA1D CACNA2D2 CACNA2D3 CACNB3 CADM1 CADM2 CADM3 CADPS2 CALN1 CAMTA1 CAPRIN1 CARMIL1 CASC3 CBFA2T3 CCDC136 CCDC85A CDH13 CDH8 CDK14
CDKAL1 CDKL5 CDYL2 CELF4 CHAT CHD3 CHD4 CHD8 CHN2 CHPT1 CKB CLIP1 CLIP4 CLSTN2 CNTNAP3 CNTNAP3B CNTNAP3C CORO1C CORO2A CPLX2 CPNE4 CPNE5 CPSF6 CR1 CR1L
CRTC3 CSDE1 CSMD2 CTIF CTNNA1 CTNNA2 CTNNBL1 CXCL14 CXXC5 CYP51A1 DAB1 DAB2IP DCTN2 DDAH1 DDHD2 DGKB DLG2 DLGAP3 DMXL2 DNAJB4 DNAJB6 DNAJC10 DNAJC6 DNM2 DNM3
DNMT3A DOCK10 DPF3 DRD2 DRG1 DSCAM DTNB EBF4 EFR3B ELAVL2 ELOVL5 EML1 EML2 EPHA5 EPO ERC2 ERCC6 ERLIN1 EVL FAIM2 FAM13A FAM156A FAM156B FAM171A1 FAM184A
FBXO11 FBXO25 FCHO2 FDFT1 FEZ1 FGFR1 FGFR2 FHIT FLNB FLOT1 FOXN3 FRYL FUBP3 GABRB1 GALNT10 GALNT16 GALNT18 GALNTL6 GAN GANC GCLM GDNF GGACT GGNBP2 GGT7
GLCE GLE1 GLG1 GMPR GNAO1 GNAZ GNB5 GNG2 GNG3 GON4L GPCPD1 GPR158 GPR45 GPR83 GPRIN3 GPS2 GPT2 GRIA3 GRIN2B GRK5 GSG1L GXYLT1 HECTD2 HERC3 HIVEP2
HIVEP3 HMGCLL1 HMGCR HMGCS1 HMGN3 HMOX2 HNRNPU HOMER1 HOMER2 HS3ST4 HSPA14 HUWE1 IGF2BP3 INPP4B INPP5A INPP5K IQSEC1 IQSEC3 ISL1 IST1 ITGBL1 IVNS1ABP IZUMO4 JAK1 JAKMIP1
KANSL3 KATNIP KCMF1 KCNJ12 KCNJ18 KCNQ3 KCNT2 KCTD6 KDM1A KDM6B KHDRBS1 KIAA0825 KIF21A KLHL29 KRT222 LARP1B LAS1L LDLR LDLRAD3 LDLRAD4 LENG8 LGALS8 LIMK2 LIN52 LRP1B
LRP8 LRRC1 LRRC3B LRRC7 LRRC75A LRRC8C LRRTM1 LRTM1 LUC7L2 LUZP2 LYN LYSMD4 MAGEB18 MAGI3 MAML2 MAN1C1 MAP1A MAP1B MAP6 MAPK4 MAPK8 MAPK8IP1 MAPKBP1 MATN2 MCCC2
MCF2L MCTP1 MDGA1 MDK MECR MED13L MEF2A MEF2D MEGF10 MGAT5 MGAT5B MICAL2 MICU3 MLF2 MLLT10 MME MMP16 MORN1 MPC1 MRPL3 MRPS9 MSI2 MSMO1 MTA3 MTCL1
MTERF1 MTHFS MTTP MTUS2 MYCBP2 MYRIP MYT1L NAALADL2 NAPG NAV1 NCALD NCAM1 NCOA1 NCOA2 NCS1 NDRG3 NEBL NEDD4L NEK1 NEK11 NF2 NFASC NFAT5 NIN NMNAT2
NOL4L NOPCHAP1 NOS1AP NPTN NR1D2 NRBP2 NRCAM NREP NRG4 NRGN NRXN3 NTMT1 NTN1 NUB1 NUDT5 NUP93 NXN NYAP2 OGFRL1 OLFM2 OPRD1 OPRM1 ORC2 OSBPL6 PAG1
PARD6G PBX3 PCBP3 PCMTD1 PCP4 PCSK2 PDE1A PDE3A PDE4B PDE9A PDHB PDLIM7 PDPR PDZRN4 PELI1 PENK PFKP PGAP1 PHC2 PHF20L1 PHF24 PHLPP2 PIANP PIGK PIK3IP1
PITPNA PITPNM2 PLA2G3 PLCB4 PLEKHA6 PLPP4 PLXNA2 PLXNA4 PMEPA1 PNPLA3 PNPT1 POC5 POGZ POLR3H POP5 POPDC1 PPP3CA PPP3CB PPP4R1 PPP4R4 PRIMA1 PRKCA PRKCB PRRC2B PSEN1
PSMC6 PSMD4 PSTK PTCHD4 PTK2 PTMS PTN PTPDC1 PTPN11 PTPRD PTPRF PTPRM PTPRS PTPRT PTPRZ1 QTMAN RAB3B RADIL RALGPS1 RALGPS2 RAPH1 RASA3 RASD2 RASGEF1B RBFOX3
RBM14 RBM14-RBM4 RBM25 RBM26 RBM33 RBM39 RBMS3 RCAN2 REEP1 RGS11 RGS12 RGS6 RGS7 RGS7BP RIMBP2 RIMS1 RIOK2 RNF150 RNF157 RNF38 ROBO2 RPH3A RPS6KA5 RSF1 RSRP1
RTN4 RUNDC3B RUNX1T1 SAP130 SAV1 SCRN1 SDK1 SERPINE2 SERTAD2 SESTD1 SETD7 SEZ6 SEZ6L SF3B1 SF3B3 SH3BGRL2 SH3D19 SH3GL2 SH3GLB2 SHISA4 SLC12A5 SLC22A14 SLC25A1 SLC25A27 SLC2A13
SLC50A1 SLC6A15 SLC6A6 SLC7A14 SLIT1 SLIT3 SLK SMAD7 SMARCC1 SMARCD3 SMURF2 SNAP91 SNRPN SNTB1 SNTG1 SNTG2 SNURF SOCS2 SOCS6 SPAG5 SPAG9 SPECC1L SPEG SPHKAP SPTB
SPTBN4 SRCIN1 SREBF2 SRGAP2 SRGAP3 SRRM4 SRSF1 SRSF2 SSBP4 ST6GAL2 ST6GALNAC3 STARD9 SULF2 SV2C SYCP2 SYCP3 SYN3 SYT1 SYT7 TACR1 TACR3 TANC1 TANGO2 TATDN1 TBC1D9B
TBL1XR1 TECPR2 TECR TEF TENM4 TEX2 THAP3 THOC7 THRA THSD4 TIMP2 TIMP3 TMEM117 TMEM131 TMEM131L TMEM132B TMEM132E TMEM167A TMEM169 TMEM175 TMEM178B TMEM181 TMEM191B TMEM191C TMEM65
TMTC1 TNFRSF21 TNPO1 TRAFD1 TRIM28 TRIM37 TRMT1L TRPC3 TRPC6 TSHR TSHZ2 TSHZ3 TSPAN13 TSPAN5 TSPAN7 TTC1 TTC14 TULP3 UBR2 UPP2 UTP14A UTP14C UXS1 VAMP4 VPS13A
VSTM2L VWA5B2 WDR26 WHAMM WSCD2 XPO1 YY1AP1 ZFAND3 ZFHX3 ZFYVE28 ZFYVE9 ZHX3 ZKSCAN1 ZMAT4 ZMIZ1 ZMYND8 ZNF23 ZNF385B ZNF521 ZNF609 ZNF654 ZNF697 ZNF704

Set: Genes Down-Regulated In Chat-expressing Interneurons Of R6/2 Vs WT PMID32681824
Study: PMID:32681824
